Organism: Homo sapiens
Source: CM4AI KOLF21J CRISPRi Gene Perturbation Atlas, Harmonizome

Up-regulated genes (210):
TPTE, B9D2, FAM209B, UNC13C, UCN, TRADD, SYNE3, OR9H1, SCNN1B, FCN3, LIPM, H4C12, CLDN5, SLC16A6, SLC32A1, COL11A2, PCDHGB5, SYT15, CCNP, KASH5, PFKFB2, ZIC4, PCDHA4, DNAJB4, PBOV1,
CHRNA1, KMT2B, RAB36, TMEM171, ELFN1, PATE2, CMTM4, RNF227, MAP1A, GABRD, ITGAM, GMNC, THEM6, H2BC3, CAPN14, TBC1D28, C10orf67, WWC1, LTF, HSF5, AKR7A3, TMEM127, TTC9B, ECH1, PRICKLE4,
ANXA1, NFKBID, GPX2, RERGL, TPPP2, HPX, PDZRN4, ARMCX6, KRTAP5-11, MORC3, MPIG6B, TNR, ZNF804B, CBY2, TCAP, IKZF3, TMEM230, G6PC2, SCART1, FAM161B, SHOX2, PNMA8B, OTOG, MLIP, OLIG3,
CFAP47, DHDH, HHEX, TPBGL, PLA2G12B, TTLL13, LYVE1, CARD18, WDR83, ASB12, PARP15, KCNA5, ZBTB16, ADGRG5, METTL21C, PLAAT2, GATA1, BTBD7, LRRC46, AFAP1L1, GLDC, VSTM1, GAD2, ACKR4, ANKRD30A,
ABCC5, GATA6, HES5, GOLGA6B, PPM1M, C11orf87, TACC1, TMPRSS15, CFP, PGR, SULT1A2, JAML, CHADL, C2CD4A, NIM1K, GNG13, TEX48, CD79A, STK11, ACTL10, HIC1, ANGEL1, DEFB107B, CALM3, EPN1,
LAMTOR3, KLHDC1, UMOD, ELAC2, ADRB2, ZNF451, PNMA6F, RFX8, SSMEM1, OXER1, RCOR3, PLA2G2C, LEP, AKR1B10, IZUMO1, PNLIPRP1, TECRL, MPL, TNFRSF13B, TEX46, OOSP4A, FGF21, DDX53, ATRN, BARX2,
FNDC8, DAND5, TMEM79, LCN1, ERICH4, CCDC152, LAMP3, C11orf86, LAIR1, KLHL6, TMEM121, MID1, MCHR1, CAGE1, TEX15, SYTL4, VSIR, ASIC3, CCDC188, HNF4A, NR0B1, SERINC1, CNTNAP4, GALNTL5, UPB1,
FFAR4, GSDMA, MPC2, DGCR6, CTSS, CBLIF, HTD2, GABRR3, BHLHA9, ALPK2, IQCF5, TRIM23, MED24, ANPEP, CX3CL1, LRRC24, TEX19, NLRP1, ZNF467, CXCL14, DKK2, CLCN1, FOXR1, LOC124906010, DHX38,
FLRT3, TNFRSF14, SAMD11, ARHGDIG, COLEC10, DRC1, ACOT1, STK3, RFPL3, PSORS1C1

Silenced gene: PSMB10
